Organism: Homo sapiens
Source: Harmonizome dataset CMAP Signatures of Differentially Expressed Genes for Small Molecules
Set type: small molecule perturbation
Association: gene-small molecule associations by differential expression of gene following small molecule perturbation
Measurement: gene expression by microarray

Increased expression (100):
- AQP1 (aquaporin 1 (Colton blood group))
- ARHGAP26 (Rho GTPase activating protein 26)
- ARHGEF4 (Rho guanine nucleotide exchange factor 4)
- BAHCC1 (BAH domain and coiled-coil containing 1)
- CACNA1I (calcium voltage-gated channel subunit alpha1 I)
- CADM3 (cell adhesion molecule 3)
- CCDC85B (coiled-coil domain containing 85B)
- CD52 (CD52 molecule)
- CDK10 (cyclin dependent kinase 10)
- CDK5R2 (cyclin dependent kinase 5 regulatory subunit 2)
- CELSR3 (cadherin EGF LAG seven-pass G-type receptor 3)
- CFAP410 (cilia and flagella associated protein 410)
- CGA (glycoprotein hormones, alpha polypeptide)
- CLEC2B (C-type lectin domain family 2 member B)
- CLSPN (claspin)
- COBLL1 (cordon-bleu WH2 repeat protein like 1)
- COL11A2 (collagen type XI alpha 2 chain)
- CYP3A4 (cytochrome P450 family 3 subfamily A member 4)
- CYP4F8 (cytochrome P450 family 4 subfamily F member 8)
- DHODH (dihydroorotate dehydrogenase (quinone))
- DNM3 (dynamin 3)
- DSCAM (DS cell adhesion molecule)
- ELP1 (elongator acetyltransferase complex subunit 1)
- ELP6 (elongator acetyltransferase complex subunit 6)
- EPHA1 (EPH receptor A1)
- ERG (ETS transcription factor ERG)
- FBXW7 (F-box and WD repeat domain containing 7)
- FGFR3 (fibroblast growth factor receptor 3)
- FLJ21369
- GCDH (glutaryl-CoA dehydrogenase)
- GNL3LP1 (G protein nucleolar 3 like pseudogene 1)
- GPRIN2 (G protein regulated inducer of neurite outgrowth 2)
- GTF2A1 (general transcription factor IIA subunit 1)
- HDAC7 (histone deacetylase 7)
- HIC2 (HIC ZBTB transcriptional repressor 2)
- HPX (hemopexin)
- IGFBP5 (insulin like growth factor binding protein 5)
- IL11 (interleukin 11)
- ISYNA1 (inositol-3-phosphate synthase 1)
- KCTD17 (potassium channel tetramerization domain containing 17)
- KLHL25 (kelch like family member 25)
- KRIT1 (KRIT1 ankyrin repeat containing)
- KRT17 (keratin 17)
- LMF2 (lipase maturation factor 2)
- LMNA (lamin A/C)
- LMOD1 (leiomodin 1)
- LRRK1 (leucine rich repeat kinase 1)
- MAP7 (microtubule associated protein 7)
- MCF2L (MCF.2 cell line derived transforming sequence like)
- MRM1 (mitochondrial rRNA methyltransferase 1)
- MT1F (metallothionein 1F)
- MTHFR (methylenetetrahydrofolate reductase)
- N4BP2L1 (NEDD4 binding protein 2 like 1)
- NCAPH2 (non-SMC condensin II complex subunit H2)
- NEUROD4 (neuronal differentiation 4)
- NNAT (neuronatin)
- OPRPN (opiorphin prepropeptide)
- PACC1 (proton activated chloride channel 1)
- PCDH7 (protocadherin 7)
- PEX6 (peroxisomal biogenesis factor 6)
- PGP (phosphoglycolate phosphatase)
- PLD2 (phospholipase D2)
- PLK3 (polo like kinase 3)
- PLVAP (plasmalemma vesicle associated protein)
- PLXDC1 (plexin domain containing 1)
- PLXNB3 (plexin B3)
- PPP4R4 (protein phosphatase 4 regulatory subunit 4)
- PRB1 (proline rich protein BstNI subfamily 1)
- PRKCA (protein kinase C alpha)
- RAD54B (RAD54 homolog B)
- RHOT2 (ras homolog family member T2)
- RUFY3 (RUN and FYVE domain containing 3)
- RWDD2A (RWD domain containing 2A)
- SFTPC (surfactant protein C)
- SIX3 (SIX homeobox 3)
- SLC12A4 (solute carrier family 12 member 4)
- SLC1A7 (solute carrier family 1 member 7)
- SOX4 (SRY-box transcription factor 4)
- SPATA31F2P (SPATA31 subfamily F member 2, pseudogene)
- STAC (SH3 and cysteine rich domain)
- STS (steroid sulfatase)
- SULT1A2 (sulfotransferase family 1A member 2)
- SULT2B1 (sulfotransferase family 2B member 1)
- SUPT6H (SPT6 homolog, histone chaperone and transcription elongation factor)
- TBC1D22A (TBC1 domain family member 22A)
- TBCD (tubulin folding cofactor D)
- TH (tyrosine hydroxylase)
- THRB (thyroid hormone receptor beta)
- TIMM50 (translocase of inner mitochondrial membrane 50)
- TMC6 (transmembrane channel like 6)
- TMPRSS2 (transmembrane serine protease 2)
- TNFRSF8 (TNF receptor superfamily member 8)
- UBXN1 (UBX domain protein 1)
- UTRN (utrophin)
- VPS53 (VPS53 subunit of GARP complex)
- WEE1 (WEE1 G2 checkpoint kinase)
- WIPF1 (WAS/WASL interacting protein family member 1)
- WNK1 (WNK lysine deficient protein kinase 1)
- ZBTB22 (zinc finger and BTB domain containing 22)
- ZNF74 (zinc finger protein 74)

Decreased expression (98):
- ATP8B2 (ATPase phospholipid transporting 8B2)
- BAK1 (BCL2 antagonist/killer 1)
- BCAS4 (breast carcinoma amplified sequence 4)
- BIRC3 (baculoviral IAP repeat containing 3)
- CCZ1B (CCZ1B vacuolar protein trafficking and biogenesis associated)
- CDC42EP1 (CDC42 effector protein 1)
- CEP97 (centrosomal protein 97)
- CLDN8 (claudin 8)
- CLK2 (CDC like kinase 2)
- CNTNAP3B (contactin associated protein family member 3B)
- CPA4 (carboxypeptidase A4)
- CTAGE9 (CTAGE family member 9)
- DHRS11 (dehydrogenase/reductase 11)
- DIXDC1 (DIX domain containing 1)
- DLL3 (delta like canonical Notch ligand 3)
- EDC4 (enhancer of mRNA decapping 4)
- EFNA3 (ephrin A3)
- EIF5A2 (eukaryotic translation initiation factor 5A2)
- ERN2 (endoplasmic reticulum to nucleus signaling 2)
- FUT1 (fucosyltransferase 1 (H blood group))
- GAB2 (GRB2 associated binding protein 2)
- GDAP2 (ganglioside induced differentiation associated protein 2)
- GIT2 (GIT ArfGAP 2)
- GLCE (glucuronic acid epimerase)
- GLT8D2 (glycosyltransferase 8 domain containing 2)
- GPATCH3 (G-patch domain containing 3)
- GSR (glutathione-disulfide reductase)
- H2AC18 (H2A clustered histone 18)
- H3C8 (H3 clustered histone 8)
- HIKESHI (heat shock protein nuclear import factor hikeshi)
- HIVEP3 (HIVEP zinc finger 3)
- HMGB3P1 (high mobility group box 3 pseudogene 1)
- HOOK1 (hook microtubule tethering protein 1)
- HS1BP3 (HCLS1 binding protein 3)
- IL15RA (interleukin 15 receptor subunit alpha)
- IREB2 (iron responsive element binding protein 2)
- KMT5A (lysine methyltransferase 5A)
- KPTN (kaptin, actin binding protein)
- KRT31 (keratin 31)
- LDAF1 (lipid droplet assembly factor 1)
- LOC100286895 (cell division cycle 27 homolog pseudogene)
- LRP5L (LDL receptor related protein 5 like (pseudogene))
- LRRC15 (leucine rich repeat containing 15)
- MAP3K2 (mitogen-activated protein kinase kinase kinase 2)
- MAP4K2 (mitogen-activated protein kinase kinase kinase kinase 2)
- METTL25B (methyltransferase like 25B)
- NCSTN (nicastrin)
- NDE1 (nudE neurodevelopment protein 1)
- NFKB1 (nuclear factor kappa B subunit 1)
- NPM3 (nucleophosmin/nucleoplasmin 3)
- NXPE3 (neurexophilin and PC-esterase domain family member 3)
- OLFML2A (olfactomedin like 2A)
- P2RY2 (purinergic receptor P2Y2)
- PAFAH1B2 (platelet activating factor acetylhydrolase 1b catalytic subunit 2)
- PGAP6 (post-GPI attachment to proteins 6)
- PGCKA1 (PDCD10 and GCKIII kinases associated 1)
- PTGFR (prostaglandin F receptor)
- RAB3A (RAB3A, member RAS oncogene family)
- RAB3IL1 (RAB3A interacting protein like 1)
- RASSF8 (Ras association domain family member 8)
- REEP4 (receptor accessory protein 4)
- RGCC (regulator of cell cycle)
- RNF121 (ring finger protein 121)
- RPAP2 (RNA polymerase II associated protein 2)
- RPL10L (ribosomal protein L10 like)
- SCGB2A2 (secretoglobin family 2A member 2)
- SCN1B (sodium voltage-gated channel beta subunit 1)
- SFMBT1 (Scm like with four mbt domains 1)
- SH3BGR (SH3 domain binding glutamate rich protein)
- SLC36A1 (solute carrier family 36 member 1)
- STAG3 (STAG3 cohesin complex component)
- STAG3L4 (STAG3 cohesin complex component like 4 (pseudogene))
- STBD1 (starch binding domain 1)
- SUPT3H (SPT3 homolog, SAGA and STAGA complex component)
- SYNC (syncoilin, intermediate filament protein)
- SYTL2 (synaptotagmin like 2)
- TCTN1 (tectonic family member 1)
- TEDC2 (tubulin epsilon and delta complex 2)
- TESK2 (testis associated actin remodelling kinase 2)
- TFF2 (trefoil factor 2)
- TMC7 (transmembrane channel like 7)
- TMEM209 (transmembrane protein 209)
- TPK1 (thiamin pyrophosphokinase 1)
- TRIM9 (tripartite motif containing 9)
- TUBA3D (tubulin alpha 3d)
- TUT1 (terminal uridylyl transferase 1, U6 snRNA-specific)
- TXLNG (taxilin gamma)
- USB1 (U6 snRNA biogenesis phosphodiesterase 1)
- USP18 (ubiquitin specific peptidase 18)
- USP20 (ubiquitin specific peptidase 20)
- ZFAND3 (zinc finger AN1-type containing 3)
- ZNF10 (zinc finger protein 10)
- ZNF254 (zinc finger protein 254)
- ZNF408 (zinc finger protein 408)
- ZNF442 (zinc finger protein 442)
- ZNF629 (zinc finger protein 629)
- ZNF804A (zinc finger protein 804A)
- ZNF862 (zinc finger protein 862)

Gene list: pirenzepine-5872
